Organism: Homo sapiens
Source: Harmonizome dataset LINCS L1000 CMAP CRISPR Knockout Consensus Signatures
Set type: gene perturbation
Association: gene-gene associations by differential expression of gene A following perturbation of gene B
Measurement: gene expression by L1000 assay

Increased expression (250):
CASP10, NFKBIE, SPON1, SLPI, BBOX1, CETN2, LAPTM4B, LTF, VTCN1, S100A7, EMX2, PITX3, MLF1, TNFSF10, MUC16, DEFB1, LCN2, AQP3, GNAS, ACE2, TLCD3A, ADD3, NSDHL, OLFM4, LPAR6,
MSLN, MEIS2, MSMO1, DIPK1A, RPA3, GABRP, CLDN10, DPYD, SPA17, KCNJ15, CLIC5, FCGBP, DOK5, ITM2C, RARRES1, PDGFRA, ASRGL1, CYP1B1, XIC, MAL, KLK6, SLC44A4, PRPF4, SCGB2A1, ELF3,
NEDD9, PDCD4, MGAM, PLAT, AOC1, KDELR3, SCNN1A, EFEMP1, HAT1, CD59, GALNT3, WFDC2, VCAN, MDK, PCK1, MMP10, LYPD1, CDH6, FABP7, FOLR1, SLC3A1, ID4, MNS1, TMPRSS4, BHLHE41,
SORL1, ECI2, S100A9, PELI2, PDZK1IP1, MGAT4A, IFITM2, ST6GALNAC5, NME5, EFHC2, RPS5, BPGM, TMEM231, INAVA, CRIP1, FOXC1, TSPAN12, DCUN1D4, BPHL, PEX2, TMEM38B, PSMD10, IDH2, IFITM1, TPPP3,
HPF1, EYA2, CLEC5A, UPK1B, DCXR, FAM171A1, MFAP5, H1-10, PCSK1N, SIRT5, MMP7, F2RL1, IL10RB, TXNDC9, CHP1, GMDS, GALNT1, INSIG1, SIVA1, NAT1, SLC39A4, LGR4, KRT13, HSD17B8, HMGB3,
CRIPT, MDFIC, CYBRD1, SLC5A6, CTSK, DHRS9, SSR4, CNOT4, STEAP1, CLDN3, E2F2, IDI1, IFT52, ERG28, VBP1, NSG1, MREG, THYN1, FBXO3, CFI, KCTD12, PLAAT4, FOXG1, IL15, LSM2,
GBA3, GRAMD1C, MUC4, SOSTDC1, IGF1, MRTFB, FGFR3, TXNIP, ASPN, MMRN1, TPST1, GIPC2, EIF4A3, B4GALT5, TNFAIP3, HMGCS1, FXYD2, LRRC17, KRT20, SDHAF3, ACTA2, SQLE, SAR1B, EAPP, DPEP1,
ARL3, TMEM14B, KLF10, PADI2, H1-2, MALL, GLB1L2, ALDH1A1, HS2ST1, CLCA1, RPIA, ADA, FGGY, ABITRAM, PUF60, IFI44, ICAM2, SLC22A4, PDGFD, DRC9, CHRDL1, COMP, DHRS11, COL3A1, PRG2,
CRYL1, C1QTNF3, LACTB2, CXCL14, WASHC4, OGFOD3, TUBA1A, SI, ARHGAP26, ITGB6, PELI1, SMARCA1, NINJ1, VWA5A, LGALS13, TNFAIP8, B9D1, KLK5, IL1R1, LIPT1, KLK8, MICA, CLCA4, PPP2R3C, PIERCE1,
DEFA6, CEACAM1, COL10A1, GPR65, CD48, LRRC19, NQO2, ACSF2, DAPK1, DCTN3, ARHGEF3, PNMA8A, GUCY1B1, TTC33, DDX11, IFT57, CALML4, OTULINL, DZIP1, FJX1, MERTK, CEACAM5, NXT1, MTG1, OLR1

Decreased expression (250):
DNAJA3, BEX1, CA2, ADI1, ADM, HSPB8, LYZ, SLC7A5, RPS4Y1, STC2, NEFH, NEAT1, EEF1A2, ZNF160, SLC38A1, CCNB1, IRS2, ZNF589, HK2, SLC2A1, CXCL13, CITED2, IRS1, TIMP1, CXCL9,
ATP8B1, LSM5, TBX3, TPBG, CD9, FN1, FBXW12, ZNF721, WARS1, CADM1, EIF5A, IL6, DIP2A, PCDH17, TFF3, TGFBI, RHOBTB3, SPON2, FOSB, NPIPB3, LOXL2, PRR11, MT1X, FRS2, HHEX,
KDM5D, SLC30A1, RELB, C4BPA, EIF1AY, RB1, VAMP1, NOTCH2NLA, CCL19, CEBPB, IRF9, GOLGA8A, MYBPC1, GTF2H3, HSPA1A, AZGP1, POLR1B, STK10, MAF, ACKR1, NUPR1, H2BC12, PPP4R3A, ZNF611, CDKN1A,
RHOB, AMIGO2, TNC, FGA, GSE1, PKD1P1, CHAC1, G0S2, ZBTB35, PTGS2, PDE8B, MDM2, SEMA6A, NAV2, MKNK2, BMP2, AHNAK, COL7A1, IFI6, LEF1, STIP1, HTATIP2, ACSL1, VWF, ATP1A2,
CD81, IL1RN, GUSBP3, LYST, DOCK9, MICAL2, SPOCK1, TAGLN2, PLEKHA5, WSB1, S100A10, IFI27, FOXO1, SLC35D1, ACADVL, LRP8, SUPV3L1, ZNF91, HAUS2, ATP8A1, APLP2, ABLIM3, ITIH1, DUSP4, RBM26,
MID1IP1, HNRNPA1, FKBP4, KANK1, SLC20A1, MT1E, PHLDA2, DHRS2, CSAD, AHSG, DUSP3, TCF7, SLN, BLTP2, EZR, KLF6, SLC7A11, SLCO4A1, STAT6, FADS3, ZCCHC2, DYNC1LI2, ALCAM, SERINC5, EGR2,
CAV1, MMP9, NPIPA1, BCL6, DDX21, CCNL2, SLC3A2, KRT17, SLC75A1, ARAP2, GLA, SH3BGRL3, GDF15, RAD23B, TTN, SDC4, PFKP, PLIN2, ENO3, CXCL8, ERBIN, CTSA, NBPF10, CCN3, SLC39A14,
SETD5, GADD45A, SRRM2, MAN2A1, CYP2C8, ITIH3, WNT5A, VTN, EGR3, HSPA9, IKZF1, HMBOX1, ABCA2, PAX5, RUFY2, MT1H, ADCY1, OGT, DCLK1, TPST2, CNTNAP2, TRIB3, CACNA1A, NRN1, MT1G,
PLXNB2, ACTN4, ABCA1, MT1M, LONP1, SCAF4, SORD, LCP1, PHLDA1, MS4A1, IRF8, DKFZP586I1420, GAPDH, SPTBN1, RTN2, CAPRIN2, RNF125, ASNS, RGS16, ARHGAP29, VASP, FAM193B, CCL17, DSP, RAMP3,
SPG7, SERPIND1, SEC61G, SERPINA1, CTSL, PXDN, NTRK2, ENTPD4, KRT18, CDC37, SLC39A6, CKM, CPS1, KLF9, CNTN1, AMOTL2, EGR1, MET, IGF1R, CD40, ATP2B2, APOA1, MT2A, RUFY3, SV2B

Set: GRIK5
glutamate receptor, ionotropic, kainate 5. This gene encodes a protein that belongs to the glutamate-gated ionic channel family. Glutamate functions as the major excitatory neurotransmitter in the central nervous system through activation of ligand-gated ion channels and G protein-coupled membrane receptors. The protein encoded by this gene forms functional heteromeric kainate-preferring ionic channels with the subunits encoded by related gene family members. Alternative splicing results in multiple transcript variants. [provided by RefSeq, Jul 2014] (NCBI Entrez Gene Database, 2901)
Link: https://ncbi.nlm.nih.gov/gene/2901
